# A549 CAPECITABINE 10UM 24H

Organism: Homo sapiens
Source: Enrichr library Sciplex Drug Perturbation Signatures 2025
Set type: genes differentially expressed after treatment with a drug or compound
Resource: https://jaspar.elixir.no/

Up-regulated or higher (500):
SEC13, SYNE2, SETD2, MTCL2, NUFIP2, CA12, NR2C1, SEMA3C, CSDE1, ASCC3, RPL29, RPS2, ZNF146, FAM120A, CHD8, CAPN1, ZC3H7A, MRPL13, PPIB, ZNFX1, CTSD, RNASE12, EXT1, ATP8B1, KIRREL3,
CDC42BPA, MYOF, TPST1, SELENOI, PTPRJ, CIP2A, SSH2, AK1, DPH6, MTREX, NPLOC4, MTDH, GLI2, MPC2, FXYD2, YWHAB, TXN2, NSRP1, ADNP, PKM, CEACAM6, BRIP1, SLTM, TAF3, SCAPER,
MYH10, KAZN, TMOD3, COPB1, SPTAN1, CTPS1, ARHGAP35, DGKG, ACADVL, EREG, IBTK, SMC6, TASOR2, SRPK2, ALCAM, GNS, WARS1, DST, QSER1, HSP90AB1, TTC3, DCTN1, DGKH, TNPO1, MYO5A,
CALD1, GPR137B, CCNT2, GON4L, EIF3L, NAA25, SDHC, RBM14-RBM4, CDC27, RNF38, BRCA1, YIF1B, ACTN1, JARID2, EMP2, IQCK, RTN3, ARPC5, TMBIM6, HSPB1, LRRC58, IQCB1, HRNR, NUP214, PLCH1,
SELENOF, SLC71A2, OST4, NIBAN2, DOCK1, MMS19, TFCP2, SERBP1, STX16, ACLY, SULF2, POLR1A, DDX11, PPWD1, XIAP, OLA1, PDIA3, NCOR2, CACNA2D1, NQO1, SGCE, CSTB, ACBD3, ENAH, RBM15,
STAT3, RFWD3, SPECC1, CELSR1, CD151, SYT1, RNGTT, PNPT1, TIMM44, AHNAK2, PUM1, TCERG1, TXNRD2, SMC4, ZNF106, NUDT5, ELF3, GATAD2A, WNT7B, TIMM13, RPLP0, RYK, BICD1, P3H4, CTNNA3,
SLF2, COA1, ZNF148, GAPDH, RNPEP, FBXO34, APTX, RPL13A, ARPC1B, H3-3B, LDLR, MAGI3, ST3GAL2, PDCD6IP, MAP3K13, ZFAND3, GLYR1, S100PBP, ABL2, SFPQ, MGST1, KRT7, ENO1, SLC2A1, FLNB,
AKR1B1, SOCS4, BOD1L1, AKR1C3, UBB, HUWE1, TTC7A, ALDH3A1, TIGAR, PHB1, PTP4A2, SLC39A6, PRIM2, HNRNPD, PARN, NAA15, NCAPD2, PFN1, AGR2, PYGB, LOC112694756, SCAMP3, CLPTM1, CPEB3, BRF1,
GOLGA1, WDR20, PTMA, TK1, SLC37A3, GSR, PHPT1, ST7L, NCOA6, NIPSNAP1, CD2AP, S100A4, TNKS, LIMCH1, PRKCA, NDFIP1, WDPCP, FAT1, SNX4, ZNF638, COL4A5, KIF3C, CATSPERB, PLPP1, CBX5,
VEZT, ATP6V1D, TXNL1, MSN, ITCH, KDELR1, EXOSC5, CRIM1, CNN2, DSTYK, TOR1AIP2, CNIH4, TPCN1, LNPEP, KRT8, TNFRSF10A, PTPN18, PPP1R12B, APRT, CD81, PTGES3, CNNM1, GPX2, BPNT2, DLG1,
KDM4C, PACS1, NDUFV3, CLN6, UQCRQ, MZT2B, BIRC5, DOCK4, UBE2L3, PRMT1, FDPS, CDK8, GLG1, MYL6, OAZ1, NPEPPS, MRPS27, PRRC2B, TMEM135, SYNE1, ATP6V1G1, DNMBP, MBOAT7, AKT2, LARP1B,
VPS13C, HACD3, TGOLN2, ENTREP2, MBTPS1, MCMBP, IREB2, ALDH3B1, STIP1, CALM2, XPR1, SRP54, MAVS, BRD3, EIF3I, FER, SDCCAG8, FRS2, FKBP4, TULP3, VIM, AKAP1, TMC5, LARP1, ZC3H14,
SLC25A43, G3BP1, PDCD7, TPD52L1, HPGD, CDC73, CDK1, RABGAP1, RDX, SNX29, MGLL, SMARCAL1, COMMD1, DNAJC11, PTEN, KPNB1, NFE2L1, ATP5MJ, ASAP1, MMS22L, CINP, PTMS, TUBB, TAOK1, UGDH,
NSD2, PEX14, TUFM, COX6A1, CEBPZ, HACD2, DCLK2, BAZ1A, WDR7, HLCS, PRRC2C, MYO1E, AKR1C1, NOTCH2, PTDSS2, TLK2, AFTPH, IGSF1, MYEOV, RPS19, TENT2, IGFBP4, RASAL2, CUEDC1, R3HDM2,
LAMA5, ZFP36L1, TKT, KPNA1, KPNA6, TMSB10, URM1, GRN, HSP90AA1, PDE4B, ANKRD11, AKAP10, BASP1, ERC1, WDFY3, TPX2, TUBA1B, NRIP1, SEM1, CDC42SE2, IGSF3, ALDH3A2, PSMB5, MTG2, RALGPS2,
MAP1B, GAPVD1, HCFC1R1, ETFA, HEATR1, DHCR7, COX4I1, ITPK1, XRCC5, SUMO2, KIF14, MAML3, FTH1, FANCI, NDUFA10, RAB14, VCAN, SEPTIN9, PIGT, EVL, LIMD1, SCD, EIPR1, RPS6, EEIG1,
GNAS, RNF43, CNKSR3, SNRPD3, RPL31, RCOR1, TPRN, PUS7, MTCL1, PIP5K1A, ROCK2, RBMS2, WDR41, EXO1, DHRS7B, TMEM65, PUM3, PDE1C, BAZ2B, MRPL41, RSU1, MAP4K4, DIAPH1, SEC61A1, CELF1,
PDZD8, ANKRD17, LRIF1, XPO4, UBL4A, ANXA1, DNAJB1, ACTN4, HMGCR, MYH9, SET, KLF3, CGGBP1, UTRN, TLK1, AP2M1, TRIM37, COPS3, METTL8, ZDHHC5, DNM3, CENPP, NDUFS1, BCL2L1, CPAP,
PCLAF, TMEM120B, EIF3H, VARS1, RPS24, TAGLN2, ERLEC1, MCFD2, UBN1, MARK2, EPB41L2, EML4, SYNGR2, RPS21, CENPF, CTDSPL2, HMOX1, RAB3B, LMNA, HSPH1, HIF1A, EPB41L4A, GTF2I, CD24, CDK12,
EFCAB14, KRT18, ARMH3, SEC11A, NR6A1, ABHD18, SERINC5, SPATS2L, YLPM1, EEF1B2, NR2F2, IPO9, LAMC1, COX8A, ASPM, EDEM2, MAP2K7, RAB33B, NIN, ANXA2, SEC24B, AKR1B10, MLPH, EIF3B, WIPF1

Down-regulated or lower (499):
SNX1 RPL23A GPC6 CNKSR2 GPRC5A BCL2L13 GATAD2B ATP11A LRRFIP2 P4HA1 SESTD1 UBR5 GABARAPL1 CSTF3 FAM114A1 CTTNBP2NL MAP3K14 SMCHD1 CANX MPG ASPH FAF1 ATOSA NPM1 DDIT4
GULP1 ZCCHC7 GCNT2 FGB LRRFIP1 DENND4C MAPK1IP1L CFAP44 EEF2K QRICH1 ABTB3 PAPPA HNRNPC SIK3 PARD3 JMJD1C IGF2BP3 ECPAS ATRX VPS72 SCMH1 AGPS MYBBP1A SERPINA2 NLN
TPI1 CNNM2 FNDC3A ANKRD44 SLC39A11 NPAS2 VRK3 TTC28 EPB41 NFIA TCF25 ZC3HAV1 ARIH1 IGSF11 ABTB2 AVL9 PDGFD SLC23A1 MCU THADA STK39 RHOBTB1 SETD5 B4GALT1 WWOX
NRCAM DZIP1 TNS3 CACNA1D FAM107B DMXL1 FBXO16 RBM23 RASSF8 VMP1 BABAM2 SLC8B1 RRP1B SP3 RPL7 VAC14 SMAD3 SLC25A2 ALDH1A1 REV3L CUL4A PTPRF BRAF ERBIN RBM47
PAFAH1B1 GPRIN3 PPIG PDE4D SLC7A5 EVA1C RCC1L FHIT CCDC91 DNAJC5 PDE8A ARID4B GTF2IRD1 POTEF MUC5AC RAD51B HSP90B1 BCAS3 PPP1R12A KYNU NEB SMAD5 KHDRBS1 KIFC3 VKORC1L1
ABCD3 IMMP2L HNRNPL C5 LDLRAD3 KLF12 MEF2A PRELID2 HNRNPH1 EPC1 NUP160 SRBD1 CYP24A1 LLGL2 WDR43 FCHO2 TMEM230 MED13L NRP2 CNTNAP3B MEGF9 GALNT15 GCLC FOXN2 CEP95
DPY19L1 SBF2 GALNT10 ARHGAP26 FOSL1 ACER3 ADAM9 PPP6C LRIG1 PIP4K2A RASA2 KLF7 TCF12 TENM3 SLC25A13 NUP153 RRP12 RAB2A USP34 RAI1 COG5 FN1 NCOR1 PPCDC RHPN2
CP PDK4 YTHDF2 IARS1 SNX14 PLCB1 SRSF4 TEX10 WWC3 QKI ANKRD18A MYO15B CUL1 NFKB1 DNAJC1 CDK13 PSME3IP1 TBC1D22A SFXN5 ITSN1 ETF1 GLIS3 LRMDA MPRIP NSD1
GRAMD1A DOCK5 TBC1D8 RPRD1A THRB LPGAT1 ARID1B SLC16A3 GNAQ RMND5A PLXNB2 AKAP12 KIF13B EGFR WWP1 CUL3 PACSIN2 FMNL2 CPPED1 KANTR HDLBP KMT2C DCDC1 NF1 CDC123
CRLF3 SLC33A1 TSPAN4 EXOC6 AGO2 SPPL3 MYRF RBFOX3 SMOX NRDC HEATR5A TSC2 PPP2R2A ABCC3 THSD4 AREG DIAPH2 CMIP PHLPP1 FNDC3B TFG IQGAP1 SETX PRKCE CDC42BPB
PDCD11 SUPT16H SNAP25 PTBP3 FBXO11 UBE3A AFF4 PIK3C2A MYLK RBBP4 CEMIP2 APLP2 DCAKD SPATS2 AP3D1 AK4 PARD3B KIF13A CLU SREBF1 ESYT2 NRG1 SYNRG NOSTRIN ZSWIM6
DNAAF9 OPHN1 HIPK2 RPRD2 RPLP2 SLC12A2 ARHGAP42 PDE10A NAMPT SIN3A DYM ABR PDE7A VPS35L PTGES2 DAPK1 ADCY9 CNTN1 AP3B1 KMT2E CABLES1 UPF3B RPS7 TENT4B NONO
TCF7L2 PLEC ANXA13 DENR ELF2 SLC45A4 NDUFS8 SPAG9 ERC2 TNFRSF1A SHANK2 SYT17 ATXN3 NEIL3 KSR1 PCMT1 MYO10 PHKB SIPA1L3 CLIP1 INHBB FTL SRC CRK TNRC6B
KMT5B AKAP9 USP3 DIS3L2 OPN3 PRKD2 PTGR1 CRADD WWTR1 CLINT1 PTRH2 ALDH2 MUC5B PRTG EIF3E RPL28 EHBP1 HNF1A TXNRD1 GALNT14 HKDC1 XPO1 ARFGEF1 TANK SND1
ACVR1 SSH1 TUG1 RAB10 MAP3K20 MSI2 CD55 COL18A1 DYNC2I2 PLPP2 ENPP1 FAM13A ADAM17 VPS54 AIG1 DYRK1A FLVCR1 TANGO6 KCMF1 RBM20 OSBPL9 IGF1R PSME4 CCDC57 ARL15
SNX9 RHOT1 CALU GFM2 TRAK1 COBL NUMB PATJ BIRC6 RPS9 TOP2A ABCC1 CSTPP1 EPB41L1 HP1BP3 DNPEP TNRC18 METTL16 DHX34 HMGCS1 PIR COP1 SH3D19 GOLGB1 RAP1B
AKT3 PKP4 EFNA5 TUSC3 RFX3 RNF19A NOB1 TNRC6A CCDC138 DHX57 PLAUR MAP3K21 MKI67 EZR MLXIP DCLRE1C WWC1 BRMS1L EIF4G1 DTNB CUX1 NSMCE2 UBE2E1 FKBP5 GPCPD1
ATE1 TMEM117 APP SMG6 EHMT1 LRCH3 TGFBR2 OSMR DCDC2 CRTAC1 RCL1 PSD3 TAOK3 YIPF4 CYP2S1 LTAP1 CLASP2 GPATCH8 USPL1 SMG1 PSEN1 RBPMS CNOT4 KLHL23 PDK3
SRRM2 SLC22A3 DENND4A EFHC1 EPRS1 LSM14A AOPEP USP36 RRBP1 PLD5 CSGALNACT1 PON3 PM20D1 MYO18A FOXP1 PDLIM5 MICAL3 UBE2D2 ARHGEF28 ITFG2 ZBTB38 BLTP2 PLEKHA6 CASK SENP5
NT5C2 COL4A2 CHKA C2CD5 TMED10 SMAD6 RALY TOM1L2 SPTBN1 DENND5B LGALS12 SORT1 R3HDM1 ARHGAP24 NCKAP1 TGIF1 SQSTM1 MAPK1 ABCC4 PROC SMAD2 SLC17A5 CTBP2 USP12
